CPC005 A375 24H-cortisone-10.0
Homo sapiens, Enrichr library LINCS L1000 Chem Pert

Set type: genes differentially expressed after treatment with a drug or compound
Resource: https://clue.io/

Up-regulated or higher (59):
ALOX5AP AOX1 APMAP AQP8 ATG3 CACNA1I CACNB1 CCNK CDC14B CEP68 CERK CHAC1 CLIP1 CLU CRB1 CYP2E1 DYNLT3 ENPP1 ENSA EP300 EPHX2 EXOSC4 FSD1 GMFB GNA11
HACL2 HLA-DRA HMGA2 HTR1B HUS1 IMPG1 IPO7 IQSEC3 ITCH ITGA4 ITGB1BP1 KCND3 KLHL27 KRT4 MIA2 NPAT NPR2 NRXN2 PEA15 PGGT1B PHACTR1 PRKX PTMA RBKS RENBP
RREB1 SYNRG TAPBPL TBC1D1 TJAP1 TMEM230 TXNRD1 ULK2 YME1L1

Down-regulated or lower (31):
HCG4, CLEC16A, BPESC1, CPNE3, ARHGAP25, PGM1, ADSL, CACNB2, BLMH, PLXND1, RFC2, CNPY2, CYP2A7, UBE2J1, CMPK1, CYP2C9, DTX3, RASGRP2, ARHGAP35, ADAM28, WIPI1, TRPM3, ZPBP, CD6, FGF14,
H3C11, PLSCR1, ADAM20, ARMC9, ATP6V1F, GUCY1B1
